# VSIG2

Organism: Homo sapiens
Source: Enrichr library LINCS L1000 CRISPR KO Consensus Sigs
Set type: genes differentially expressed after knockdown, knockout, mutation or overexpression of the named gene
Resource: https://maayanlab.cloud/sigcom-lincs/#/Download

Up-regulated or higher (247):
RASIP1, ESR1, GBP1, SLC12A2, DLG5, SIDT2, MAGEA12, IER5, OLFML3, MX1, FEZ1, MFAP5, CCN1, COL5A2, LOXL2, C1QA, PIP, IL32, TSPAN13, RAPGEF5, LMCD1, BCL3, SLCO2B1, SLC17A6, DDX3X,
RIN2, CXCL8, LMAN1, AOPEP, ID3, TNNC1, IFI27, ATF3, CYP26B1, RGCC, FZD10, SLC25A37, SORBS3, ANKS1A, C5AR1, JAM3, CDH19, SNX24, ADGRG2, SEC61A1, MAGEA1, IRS2, DLK1, CD14, ARHGEF40,
RTN2, ZNF532, CACNA2D2, EBI3, PDZD2, ETS2, C3, APOLD1, MFAP4, ID1, WWTR1, MYBPC1, MCL1, EPB41L3, PTGER4, SERPINB4, PDE3B, TNFRSF10B, RBP1, SLC1A1, SAMD4A, GPR171, MFAP2, GABRE, PCSK5,
NEFH, ENO3, MPDZ, COLEC12, GAB2, C1QB, GMFG, ASPN, DSG3, CILP, RET, NELL2, MCAM, LAMA2, EFNA1, DENND3, IFIT1, ADGRF5, PTPRN2, GALC, NFATC3, TSPAN8, MKNK2, CLDN5, TENT5A,
LRP4, PEG3, MAB21L2, S100A7, TWIST1, JMJD6, CXADR, TMEM204, ISLR, BST2, FXYD3, SYNGR3, SPARC, HSPA6, ATP2A2, VCP, STK17A, PLS3, CEACAM6, TUBB2B, NID2, NLGN4X, PALLD, CLIC5, NOVA1,
ASAP1, L1CAM, TCIM, AKR1B10, ACKR3, GPX2, PLXDC1, GPRC5A, RGS5, PBX1, RHOF, SLC39A6, MSANTD2, CXCL5, MRPS16, NLRP2, HSPB8, OAS1, TFAP2C, THBS4, CCT5, NAMPT, FSTL1, VWF, CDH5,
EDN3, TFF3, IFI16, SLC24A3, GAS1, SRPX2, SIK1, FILIP1L, PLAT, ABCG2, CD93, FCGR2A, SPRY2, CX3CR1, BCHE, SFRP4, ISG15, ABCA8, HOXB6, IGF2BP3, NRCAM, EGR2, HOPX, SPRY4, JUP,
GPR65, IGF1, LGALS3BP, ENTPD1, PACSIN3, LIPG, RNF4, SHCBP1, DCHS1, HOXB7, IFRD2, JPT1, LAMA4, FBN1, TPBG, SPARCL1, PTK2, FBXL12, EEF1A2, LAMB1, POLR3G, FGFR1, MAGEA6, C7, ANOS1,
PDGFRL, PIK3C2B, A2M, ITK, CADM1, SCG2, AGR2, MAGED2, ZNF185, REEP1, MAFB, MAGEA4, PTCH1, KCTD12, MARCKS, TRIM14, FABP5, FERMT2, MTUS1, PFKFB3, COL10A1, HBEGF, NES, CRISPLD2, MAGEA3,
CD163, IRS1, FABP4, STK10, GPX3, MYH10, PI3, BMP2, FOXO1, ANXA3, HSPA1A, MRC2, PXDN, SYNM, CEACAM5, RUNX3, RBMS1, PLCE1, COL15A1, CTNND1, ITPRID2, DMD

Down-regulated or lower (244):
A1CF, ACTR2, AHDC1, AK5, AKR1C3, AKR7A2, AKR7A3, ALB, ALDH2, ALDH3A2, ALDH8A1, ALG6, ALOX5, AMDHD2, ANKRD28, ANO10, ANO3, ANPEP, ANXA4, AP3S1, AP5M1, APOBEC3G, ARL4A, ARL8B, ARPC4,
ASB13, ASRGL1, BBOX1, BCL11A, BCR, BET1, BHMT2, BIK, BLNK, BPI, BTK, CA12, CAPG, CCL20, CD200, CD2AP, CD9, CDC20, CDC42EP3, CDH16, CDHR1, CEACAM8, CEMIP, CHI3L1, CHIT1,
CHPT1, CIAO3, CITED2, CKAP4, CLDN10, CLMN, CNN3, CORO2B, CPA3, CPM, CRBN, CRIPT, CRISP3, CRLF1, CRYL1, CRYM, CST6, CSTA, CTSA, CTSH, CYBA, CYFIP2, CYP1B1, DAB2, DACH1,
DCT, DDAH1, DDN, DEF8, DEPP1, DEPTOR, DNALI1, DNM1L, DPP4, EFHC2, ELANE, EMP3, EMX2, EPS8, ERI2, EZR, FAM117A, FAM149A, FAM171A1, FCMR, FGG, FXYD2, GABRP, GALNT1, GATM,
GCA, GLO1, GLOD4, GLUD1, GMPR, GNG7, GPNMB, GPR88, HBD, HLA-DQA1, HNMT, HPCA, HPCAL1, HPN, IDH2, IFITM2, IFITM3, IGFBP5, IMPA2, IPO13, JCHAIN, KDM5D, KL, KRAS, LCN2,
LDOC1, LGALS2, LGALS3, LOX, LRIF1, LRRC8B, LTF, LUM, LYL1, LYN, MAD1L1, MAMLD1, MAOB, MAP2K5, MET, MFAP3L, MKKS, MMP7, MRPL49, MS4A3, MSMB, MXI1, MYB, MZB1, NDUFV2,
NFE2, NFKBIE, NME5, NMU, NOC3L, NPC2, NRGN, NUPR1, ODC1, OLFM4, PARM1, PBLD, PCP4, PDCD10, PDP1, PDZK1IP1, PENK, PEPD, PLAAT3, PLAAT4, PLCB1, PLCL2, PLIN2, PLPP3, PLPPR1,
PMEL, PPIH, PPP1R1A, PPP1R3C, PRDX3, PRKCB, PRODH2, PTK2B, PTX3, RASAL1, RASGRP1, RBP4, REG3A, REN, RIDA, RIMS3, ROPN1B, RPS4Y1, RRAGC, RUBCNL, S100A2, S100A8, SCN3A, SERPINA3, SERPINE2,
SH3BP4, SINHCAF, SIRT3, SIX3, SLC17A3, SLC38A1, SLC3A1, SLC6A8, SLCO4C1, SMAD1, SMAGP, SMURF2, SNRNP27, SORBS2, SOSTDC1, SSX2IP, STAP1, STEAP1, TACSTD2, TATDN2, TESK2, TIMM22, TMEM158, TMT1A, TNFAIP8,
TNFRSF11B, TPD52L1, TPSAB1, TPSB2, TRAPPC2L, TRIB2, TST, UGP2, UGT2B28, UMOD, USP7, VPREB3, VTCN1, WFDC2, WTAP, XYLT1, ZBTB18, ZDHHC6, ZNF395
